Organism: Homo sapiens
Source: Harmonizome dataset LINCS L1000 CMAP Signatures of Differentially Expressed Genes for Small Molecules
Set type: small molecule perturbation
Association: gene-small molecule associations by differential expression of gene following small molecule perturbation
Measurement: gene expression by L1000 assay

Increased expression (28):
ADAMDEC1 ALDOC COLEC12 DHCR24 DHDDS DUSP4 ELOVL6 FDFT1 FDPS GLUL GPNMB GPR137B HMGCR HMGCS1 IDI1 INSIG1 LSS MSMO1 NUPR1 PHYH RAP1GAP SCD SETBP1 SLC1A3 SQLE
TLR4 TRIB2 TXNIP

Decreased expression (11):
- POLE3 (DNA polymerase epsilon 3, accessory subunit)
- MYCBP (MYC binding protein)
- CCN1 (cellular communication network factor 1)
- RGS4 (regulator of G protein signaling 4)
- PEG10 (paternally expressed 10)
- LSM5 (LSM5 homolog, U6 small nuclear RNA and mRNA degradation associated)
- KRT15 (keratin 15)
- GTPBP8 (GTP binding protein 8)
- GRWD1 (glutamate rich WD repeat containing 1)
- S100A7 (S100 calcium binding protein A7)
- CXCL8 (C-X-C motif chemokine ligand 8)

Gene set: BRD-K80700417_SGI-1776_A549_24_h_10_um
